CC-15-MK46_0.1uM
Homo sapiens, Harmonizome dataset NIBR DRUG-seq U2OS MoA Box Gene Expression Profiles

Dose=0.1uM, 6-Isopropoxy-9-oxoxanthene-2-carboxylic acid, PTGER2 antagonist targeting PTGER2 (Novartis, 119461)

Link: https://pubchem.ncbi.nlm.nih.gov/compound/119461
Set type: drug perturbation
Association: gene-drug perturbation associations by differential expression of gene following drug perturbation
Measurement: gene expression by RNA-seq

Increased expression (108):
- RPS15 (ribosomal protein S15)
- FAU (FAU ubiquitin like and ribosomal protein S30 fusion)
- NDUFB10 (NADH:ubiquinone oxidoreductase subunit B10)
- NDUFA11 (NADH:ubiquinone oxidoreductase subunit A11)
- RPS7 (ribosomal protein S7)
- ROMO1 (reactive oxygen species modulator 1)
- RPL37A (ribosomal protein L37a)
- BLVRB (biliverdin reductase B)
- SLC25A6 (solute carrier family 25 member 6)
- ATOX1 (antioxidant 1 copper chaperone)
- RPL18 (ribosomal protein L18)
- GSTP1 (glutathione S-transferase pi 1)
- PSMB3 (proteasome 20S subunit beta 3)
- RPS5 (ribosomal protein S5)
- RPS27 (ribosomal protein S27)
- UQCR11 (ubiquinol-cytochrome c reductase, complex III subunit XI)
- UBC (ubiquitin C)
- RPS14 (ribosomal protein S14)
- MYL2 (myosin light chain 2)
- RPLP2 (ribosomal protein lateral stalk subunit P2)
- TAGLN (transgelin)
- PSMB6 (proteasome 20S subunit beta 6)
- SSR4 (signal sequence receptor subunit 4)
- RPL38 (ribosomal protein L38)
- MRPL52 (mitochondrial ribosomal protein L52)
- MLF2 (myeloid leukemia factor 2)
- RPL18A (ribosomal protein L18a)
- RPS3 (ribosomal protein S3)
- SNRPD2 (small nuclear ribonucleoprotein D2 polypeptide)
- LGALS1 (galectin 1)
- NDUFA13 (NADH:ubiquinone oxidoreductase subunit A13)
- RPS29 (ribosomal protein S29)
- UQCC3 (ubiquinol-cytochrome c reductase complex assembly factor 3)
- NDUFB7 (NADH:ubiquinone oxidoreductase subunit B7)
- HSP90AB1 (heat shock protein 90 alpha family class B member 1)
- TIMP1 (TIMP metallopeptidase inhibitor 1)
- CHURC1-FNTB (CHURC1-FNTB readthrough)
- NDUFA9 (NADH:ubiquinone oxidoreductase subunit A9)
- HSPA8 (heat shock protein family A (Hsp70) member 8)
- RPL15 (ribosomal protein L15)
- POLR2L (RNA polymerase II, I and III subunit L)
- SLC12A7 (solute carrier family 12 member 7)
- CD59 (CD59 molecule (CD59 blood group))
- KRT18 (keratin 18)
- DNLZ (DNL-type zinc finger)
- S100A6 (S100 calcium binding protein A6)
- COX8A (cytochrome c oxidase subunit 8A)
- POLR2F (RNA polymerase II, I and III subunit F)
- P4HB (prolyl 4-hydroxylase subunit beta)
- HSPB1 (heat shock protein family B (small) member 1)
- TRMT112 (tRNA methyltransferase activator subunit 11-2)
- PSMC3 (proteasome 26S subunit, ATPase 3)
- IPO4 (importin 4)
- ZNRD2 (zinc ribbon domain containing 2)
- POLR2E (RNA polymerase II, I and III subunit E)
- EIF2S3 (eukaryotic translation initiation factor 2 subunit gamma)
- DDTL (D-dopachrome tautomerase like)
- PGRMC2 (progesterone receptor membrane component 2)
- SNRPA (small nuclear ribonucleoprotein polypeptide A)
- MRPL13 (mitochondrial ribosomal protein L13)
- COX5B (cytochrome c oxidase subunit 5B)
- C19orf33 (chromosome 19 open reading frame 33)
- NME1 (NME/NM23 nucleoside diphosphate kinase 1)
- RPL35A (ribosomal protein L35a)
- RPL28 (ribosomal protein L28)
- HSD17B10 (hydroxysteroid 17-beta dehydrogenase 10)
- MRPS21 (mitochondrial ribosomal protein S21)
- ATP5MF (ATP synthase membrane subunit f)
- CCND3 (cyclin D3)
- EIF4E2 (eukaryotic translation initiation factor 4E family member 2)
- NAA60 (N-alpha-acetyltransferase 60, NatF catalytic subunit)
- C12orf57 (chromosome 12 open reading frame 57)
- IMPDH2 (inosine monophosphate dehydrogenase 2)
- PLCL2 (phospholipase C like 2)
- TPM2 (tropomyosin 2)
- CRYAB (crystallin alpha B)
- RPLP0 (ribosomal protein lateral stalk subunit P0)
- MRPL36 (mitochondrial ribosomal protein L36)
- RUVBL2 (RuvB like AAA ATPase 2)
- SNU13 (small nuclear ribonucleoprotein 13)
- NF2 (NF2, moesin-ezrin-radixin like (MERLIN) tumor suppressor)
- RNF181 (ring finger protein 181)
- TMEM160 (transmembrane protein 160)
- TIMM17B (translocase of inner mitochondrial membrane 17B)
- NDUFA3 (NADH:ubiquinone oxidoreductase subunit A3)
- KRT17 (keratin 17)
- PEX14 (peroxisomal biogenesis factor 14)
- NEDD8 (NEDD8 ubiquitin like modifier)
- TMBIM6 (transmembrane BAX inhibitor motif containing 6)
- AXL (AXL receptor tyrosine kinase)
- TMEM9 (transmembrane protein 9)
- RPL31 (ribosomal protein L31)
- APEH (acylaminoacyl-peptide hydrolase)
- AURKAIP1 (aurora kinase A interacting protein 1)
- NRG3 (neuregulin 3)
- ZNF90 (zinc finger protein 90)
- ATP5ME (ATP synthase membrane subunit e)
- TMEM205 (transmembrane protein 205)
- COX6A1 (cytochrome c oxidase subunit 6A1)
- MFGE8 (milk fat globule EGF and factor V/VIII domain containing)
- PPDPF (pancreatic progenitor cell differentiation and proliferation factor)
- PRDX5 (peroxiredoxin 5)
- RPL41 (ribosomal protein L41)
- PFKP (phosphofructokinase, platelet)
- TMC8 (transmembrane channel like 8)
- NUP62CL (nucleoporin 62 C-terminal like)
- MVP (major vault protein)
- CTSA (cathepsin A)

Decreased expression (244):
DHRS2 HNRNPAB ACTG1 PKM UBE2E3 TLE1 YBX1 IGF1R MRGBP TRIM44 CKAP5 YBX3 HNRNPD RPL29 EIF3B ADI1 OSBPL2 GLRX CDC42EP1 ID1 CNDP2 BCAP31 RNASE3 ACTN1 POLR2A
BRK1 SMARCC1 NECAP2 PGK1 FAM53C FEN1 DAGLB DNM1L TMED3 PPM1G ERH RPS28 DCUN1D2 FAM168B IGBP1 LTAP1 TUBB6 PGM1 RALY VPS72 CENPF NFKBIA PNMA1 PABPC4 TTC38
SPRED2 POTEF HNRNPA2B1 YRDC EIF1 SAPCD2 SH3BGRL3 TNRC6B TPR XPO1 PPP5C SPPL2A RPL4 NONO ASF1B GOLGA4 CLPTM1L PHGDH MARCKSL1 APMAP MANF FHL2 TSEN34 TXNDC5 RAB43
MRPS2 POC1A IGF2BP2 SERF2 TRIR BROX PTMA LRPAP1 NBDY RAI1 NCOA3 RPS8 ARPC1A ZNF268 STMN1 UNG KLC1 SAMD1 TACC1 CTSB NEURL1B MYO19 TLN1 TRIP12 TOR1B
FANCI TCF7L1 MDFI CBX1 IMMT IER2 FTH1 MCM3 ARMCX2 CEBPG COPS5 MIEN1 ATP6V0C BHLHE40 SEC13 LAMTOR5 HDAC1 COL4A1 GPAT4 MIGA2 PATL1 BET1L WIZ RAB21 CALM3
FJX1 TPI1 ZNF71 SDK1 HLA-C C9orf78 KLF3 TPM1 TMED9 FSTL1 OSBPL10 PPP4R1 KHDC1 SSRP1 PPIB WDR45B WDFY3 RAB5IF DDB2 ADCK5 TRIM3 CERS2 WHR1 NCOA4 MLH1
COL6A2 MED28 ZFP64 GDF11 CDK4 OPLAH MYCBP2 CERS6 YES1 RNASEH2A TNFRSF12A RHOBTB2 FADD RPL3 SDHD SUCLG2 APPL2 GNB2 TPT1 DFFA NDN IGSF8 SF1 CCNI RHOC
PTDSS1 PLPP4 SMIM13 ESYT1 CXXC1 NCBP2AS2 PMEPA1 WDR12 VPS8 DTD1 ATP5PB TRIP10 SF3A2 TKFC SNRPC FBXL3 THOC3 USP9X DPH7 SUMO2 TMEM250 MTCH1 EIF4G2 GNL1 ANLN
TCF15 RNPEPL1 PYURF ENO1 PBX3 KPNB1 LETM2 MN1 SGCB RASSF1 ELAC2 MBTPS1 PIM3 DHX33 PI4KA STIP1 MACF1 ATXN10 EEF2 STK38 SPARC TGIF1 VPS26A COA4 ZNF667
TRA2B AZIN1 TTLL4 FLOT1 ACP6 ZNF688 TADA3 ENAH SLC11A2 PEBP1 ADAMTS6 COMMD7 LIMCH1 LRRC37B BRD9 VPS4B TRIM37 REV1 HRNR
